Organism: Homo sapiens
Source: Enrichr library LINCS L1000 Chem Pert
Set type: genes differentially expressed after treatment with a drug or compound
Resource: https://clue.io/

Up-regulated or higher (91):
- CCHCR1 (coiled-coil alpha-helical rod protein 1)
- CORO1A (coronin 1A)
- AQP1 (aquaporin 1 (Colton blood group))
- INTS9 (integrator complex subunit 9)
- IFT74 (intraflagellar transport 74)
- RNMT (RNA guanine-7 methyltransferase)
- GDI2 (GDP dissociation inhibitor 2)
- OGT (O-linked N-acetylglucosamine (GlcNAc) transferase)
- CHD7 (chromodomain helicase DNA binding protein 7)
- BRD4 (bromodomain containing 4)
- CSNK1G1 (casein kinase 1 gamma 1)
- TRMT5 (tRNA methyltransferase 5)
- LDB3 (LIM domain binding 3)
- HOMER2 (homer scaffold protein 2)
- EMC7 (ER membrane protein complex subunit 7)
- BMP10 (bone morphogenetic protein 10)
- IDUA (alpha-L-iduronidase)
- EZH2 (enhancer of zeste 2 polycomb repressive complex 2 subunit)
- GINS4 (GINS complex subunit 4)
- NR3C1 (nuclear receptor subfamily 3 group C member 1)
- SLC14A2 (solute carrier family 14 member 2)
- ADH1B (alcohol dehydrogenase 1B (class I), beta polypeptide)
- CTBP2 (C-terminal binding protein 2)
- ANXA11 (annexin A11)
- CPA2 (carboxypeptidase A2)
- EPOR (erythropoietin receptor)
- P4HTM (prolyl 4-hydroxylase, transmembrane)
- APOE (apolipoprotein E)
- PDHX (pyruvate dehydrogenase complex component X)
- LAMC3 (laminin subunit gamma 3)
- NRP2 (neuropilin 2)
- NFATC4 (nuclear factor of activated T cells 4)
- CROCC (ciliary rootlet coiled-coil, rootletin)
- IMPG1 (interphotoreceptor matrix proteoglycan 1)
- AOX1 (aldehyde oxidase 1)
- ADCYAP1 (adenylate cyclase activating polypeptide 1)
- IL1R1 (interleukin 1 receptor type 1)
- PHKB (phosphorylase kinase regulatory subunit beta)
- OXCT1 (3-oxoacid CoA-transferase 1)
- ARHGEF6 (Rac/Cdc42 guanine nucleotide exchange factor 6)
- CYLD (CYLD lysine 63 deubiquitinase)
- NPPB (natriuretic peptide B)
- UBQLN2 (ubiquilin 2)
- ADCK2 (aarF domain containing kinase 2)
- ARIH1 (ariadne RBR E3 ubiquitin protein ligase 1)
- AVEN (apoptosis and caspase activation inhibitor)
- ADAM17 (ADAM metallopeptidase domain 17)
- AP3S2 (adaptor related protein complex 3 subunit sigma 2)
- IL21R (interleukin 21 receptor)
- COX5B (cytochrome c oxidase subunit 5B)
- AIMP2 (aminoacyl tRNA synthetase complex interacting multifunctional protein 2)
- DAXX (death domain associated protein)
- AP2S1 (adaptor related protein complex 2 subunit sigma 1)
- HLF (HLF transcription factor, PAR bZIP family member)
- CCR1 (C-C motif chemokine receptor 1)
- CTRB2 (chymotrypsinogen B2)
- ZNF512B (zinc finger protein 512B)
- DTNB (dystrobrevin beta)
- ALG6 (ALG6 alpha-1,3-glucosyltransferase)
- KLRC3 (killer cell lectin like receptor C3)
- UTP25 (UTP25 small subunit processome component)
- ITGB2 (integrin subunit beta 2)
- IL17RC (interleukin 17 receptor C)
- NPR1 (natriuretic peptide receptor 1)
- ZSWIM1 (zinc finger SWIM-type containing 1)
- JPT2 (Jupiter microtubule associated homolog 2)
- ATXN10 (ataxin 10)
- DMWD (DM1 locus, WD repeat containing)
- HRC (histidine rich calcium binding protein)
- STAMBP (STAM binding protein)
- REEP4 (receptor accessory protein 4)
- ADH5 (alcohol dehydrogenase 5 (class III), chi polypeptide)
- PUM2 (pumilio RNA binding family member 2)
- NOSIP (nitric oxide synthase interacting protein)
- ERG (ETS transcription factor ERG)
- DPY19L2P2 (DPY19L2 pseudogene 2)
- DPM2 (dolichyl-phosphate mannosyltransferase subunit 2, regulatory)
- TM2D1 (TM2 domain containing 1)
- HROB (homologous recombination factor with OB-fold)
- DRAM1 (DNA damage regulated autophagy modulator 1)
- NR3C2 (nuclear receptor subfamily 3 group C member 2)
- TGFB2 (transforming growth factor beta 2)
- COX7C (cytochrome c oxidase subunit 7C)
- PRB1 (proline rich protein BstNI subfamily 1)
- ATP2A3 (ATPase sarcoplasmic/endoplasmic reticulum Ca2+ transporting 3)
- SMYD3 (SET and MYND domain containing 3)
- DOCK6 (dedicator of cytokinesis 6)
- RPN1 (ribophorin I)
- CYP51A1 (cytochrome P450 family 51 subfamily A member 1)
- ASPN (asporin)
- HCG4B (HLA complex group 4B)

Down-regulated or lower (110):
- BLK (BLK proto-oncogene, Src family tyrosine kinase)
- ERGIC3 (ERGIC and golgi 3)
- CD81 (CD81 molecule)
- ABCD1 (ATP binding cassette subfamily D member 1)
- C14orf93 (chromosome 14 open reading frame 93)
- ALDH18A1 (aldehyde dehydrogenase 18 family member A1)
- CHN2 (chimerin 2)
- AP2B1 (adaptor related protein complex 2 subunit beta 1)
- KCND3 (potassium voltage-gated channel subfamily D member 3)
- COX7B (cytochrome c oxidase subunit 7B)
- DCUN1D4 (defective in cullin neddylation 1 domain containing 4)
- MISP (mitotic spindle positioning)
- NRP1 (neuropilin 1)
- AKAP1 (A-kinase anchoring protein 1)
- CMKLR1 (chemerin chemokine-like receptor 1)
- ANK2 (ankyrin 2)
- LPCAT4 (lysophosphatidylcholine acyltransferase 4)
- PHC1 (polyhomeotic homolog 1)
- ANKRD12 (ankyrin repeat domain 12)
- GAP43 (growth associated protein 43)
- APBB2 (amyloid beta precursor protein binding family B member 2)
- CASKIN2 (CASK interacting protein 2)
- CCND1 (cyclin D1)
- GUF1 (GTP binding elongation factor GUF1)
- DSP (desmoplakin)
- NR2E1 (nuclear receptor subfamily 2 group E member 1)
- AKR1C1 (aldo-keto reductase family 1 member C1)
- SHC1 (SHC adaptor protein 1)
- CNOT4 (CCR4-NOT transcription complex subunit 4)
- GORASP2 (golgi reassembly stacking protein 2)
- KLHL35 (kelch like family member 35)
- GHR (growth hormone receptor)
- DUSP3 (dual specificity phosphatase 3)
- RUVBL1 (RuvB like AAA ATPase 1)
- TM9SF3 (transmembrane 9 superfamily member 3)
- CA4 (carbonic anhydrase 4)
- PIP4K2B (phosphatidylinositol-5-phosphate 4-kinase type 2 beta)
- IL22RA1 (interleukin 22 receptor subunit alpha 1)
- ACTB (actin beta)
- AMACR (alpha-methylacyl-CoA racemase)
- CES3 (carboxylesterase 3)
- CDC14B (cell division cycle 14B)
- TSPAN3 (tetraspanin 3)
- ELAVL4 (ELAV like RNA binding protein 4)
- TIMELESS (timeless circadian regulator)
- KLK13 (kallikrein related peptidase 13)
- CLEC1B (C-type lectin domain family 1 member B)
- FST (follistatin)
- ENPP1 (ectonucleotide pyrophosphatase/phosphodiesterase 1)
- CEP97 (centrosomal protein 97)
- CEACAM5 (CEA cell adhesion molecule 5)
- HDAC6 (histone deacetylase 6)
- ARMCX3 (armadillo repeat containing X-linked 3)
- ANO10 (anoctamin 10)
- TMEM230 (transmembrane protein 230)
- BCL6 (BCL6 transcription repressor)
- CCDC144A (coiled-coil domain containing 144A)
- APMAP (adipocyte plasma membrane associated protein)
- PSME1 (proteasome activator subunit 1)
- DDB1 (damage specific DNA binding protein 1)
- FLAD1 (flavin adenine dinucleotide synthetase 1)
- EP300 (EP300 lysine acetyltransferase)
- BEX4 (brain expressed X-linked 4)
- ACTN4 (actinin alpha 4)
- ASGR2 (asialoglycoprotein receptor 2)
- HLA-DRA (major histocompatibility complex, class II, DR alpha)
- CNOT7 (CCR4-NOT transcription complex subunit 7)
- HFE (homeostatic iron regulator)
- FOLH1 (folate hydrolase 1)
- ATXN7L1 (ataxin 7 like 1)
- CLEC2B (C-type lectin domain family 2 member B)
- CCL18 (C-C motif chemokine ligand 18)
- EPB41L1 (erythrocyte membrane protein band 4.1 like 1)
- FBXW10B (F-box and WD repeat domain containing 10B)
- LSR (lipolysis stimulated lipoprotein receptor)
- ALDH9A1 (aldehyde dehydrogenase 9 family member A1)
- CLN3 (CLN3 lysosomal/endosomal transmembrane protein, battenin)
- ELK4 (ETS transcription factor ELK4)
- MELK (maternal embryonic leucine zipper kinase)
- ANAPC5 (anaphase promoting complex subunit 5)
- METTL4 (methyltransferase 4, N6-adenosine)
- GPR161 (G protein-coupled receptor 161)
- AICDA (activation induced cytidine deaminase)
- JMJD7 (jumonji domain containing 7)
- CCPG1 (cell cycle progression 1)
- MYL9 (myosin light chain 9)
- BNC2 (basonuclin zinc finger protein 2)
- EEF1D (eukaryotic translation elongation factor 1 delta)
- COX7A2 (cytochrome c oxidase subunit 7A2)
- CARD10 (caspase recruitment domain family member 10)
- ALDOB (aldolase, fructose-bisphosphate B)
- ALDOA (aldolase, fructose-bisphosphate A)
- CAB39 (calcium binding protein 39)
- AMD1 (adenosylmethionine decarboxylase 1)
- NPRL2 (NPR2 like, GATOR1 complex subunit)
- BRCA2 (BRCA2 DNA repair associated)
- CLDN11 (claudin 11)
- MEF2C (myocyte enhancer factor 2C)
- CWH43 (cell wall biogenesis 43 C-terminal homolog)
- GFPT1 (glutamine--fructose-6-phosphate transaminase 1)
- DKK3 (dickkopf Wnt signaling pathway inhibitor 3)
- PATZ1 (POZ/BTB and AT hook containing zinc finger 1)
- RPAP1 (RNA polymerase II associated protein 1)
- IGFALS (insulin like growth factor binding protein acid labile subunit)
- BBIP1 (BBSome interacting protein 1)
- MAPKAPK2 (MAPK activated protein kinase 2)
- IKBKE (inhibitor of nuclear factor kappa B kinase subunit epsilon)
- S100A13 (S100 calcium binding protein A13)
- ASF1A (anti-silencing function 1A histone chaperone)
- SYPL1 (synaptophysin like 1)

Gene list: CPC011 PC3 24H-vincristine-10.0
